Organism: Homo sapiens
Source: CM4AI KOLF21J CRISPRi Gene Perturbation Atlas, Harmonizome

Up-regulated genes (187):
ABCD2, ACOT1, ADCY7, ADH1C, AGBL5, ALG12, AMBP, AMELX, ANKRD62, AQP6, ARSI, ASB10, AVPR1A, AWAT2, BATF, BMP3, BOLA1, BTK, C13orf42, C16orf78, C17orf58, C20orf202, C22orf31, CA10, CACNA2D4,
CBLN3, CCDC148, CCDC9B, CD163, CD320, CELF6, CIMIP4, CNTF, COL17A1, COX8C, CPA3, CRKL, CRYGA, CSTA, CTSK, CXorf38, DAB2, DMTN, DNTT, DRC7, DUOX1, DYNAP, ECM1, EDN2, EFCAB12,
ELANE, EPM2AIP1, ERICH4, ERLN, ETV3L, EXOC3L4, FAM161A, FBXO39, FER1L5, FFAR4, FGF21, FNDC8, FOCAD, FOXD1, FUT5, GARIN6, GATA4, GDF7, GHR, GIMAP4, GIMAP8, GP1BB, GPR179, GSC, H3C14,
HAO2, HEATR9, HSPB6, IDI2, IL40, JHY, KCNJ2, KIAA0825, KLK15, KRT13, KRT15, KRT79, LAMB4, LAPTM5, LGALS4, LOX, LRG1, LRRC32, LRRD1, LRRFIP2, LY6G6D, LY6S, LY96, MAB21L3, MAN1A1,
MISO1, MISP, MLN, MMP12, MMP23B, MPP4, MRPL1, NADK2, NANOS3, NCKAP1L, NOSIP, NOX1, NPFF, NT5C1A, NUDT10, NUDT13, NYX, OIT3, OR2AT4, OR2D2, OR51B2, OR56B2, OR7C1, OSR2, PCDHGB5,
PCTP, PDCL, PDE6C, PGPEP1L, PLAAT4, POLD1, PRR15L, PRR18, PRR23A, PRSS57, PSMA8, PTPRH, PUM2, RAB40AL, RALGDS, RAX, RBAK, RFPL1, RGPD3, SAMD5, SBSN, SCN10A, SECTM1, SHLD3, SIGLEC15,
SIM1, SLC10A5, SLC22A13, SLC38A3, SLC5A1, SLC5A7, SLC7A3, SMAD2, SOX18, SP5, SPAG6, SPATA31C2, ST8SIA1, STOML3, SULT1E1, TARM1, TAS2R40, TBC1D28, TBX18, TCAF2, TCFL5, TDRKH, TG, THAP6, TLR9,
TMEM275, TMEM45A, VXN, WDFY4, WDR83, WFDC9, ZAR1, ZDHHC13, ZNF142, ZNF341, ZNF596, ZSCAN4

Silenced gene: TNS2
